Silenced gene: TDRD6
Species: Homo sapiens
Database: CM4AI KOLF21J CRISPRi Gene Perturbation Atlas, Harmonizome

Up-regulated genes (243):
DENND2D, DCAF8L2, CLEC6A, ASB17, KCNJ15, ERBB2, PBDC1, CLDN16, UNC13C, ROS1, COPS6, ELP5, DEPP1, LRRD1, CFHR3, KIAA1614, ANKRD28, MARCO, NTRK1, ARSI, BLNK, GCNT3, DNAAF1, GPR26, SRD5A2,
HP, GLOD5, CAPS2, FRK, PRORP, GPR61, BRINP3, GNAT3, GDF10, PAX5, ACSL6, MUC13, BSN, DNAI7, CARD6, CIDEB, NWD2, SLC52A1, MRPL17, ZNF726, INSC, GPR55, DEFB109B, GC, ESYT2,
IRGQ, MT1M, ADAM7, FAM221B, COPA, SFRP4, CCDC190, TMPRSS12, SELENOV, GPR171, CDH4, OR6C6, TMEM272, CXCL13, EVPLL, ITGB2, PRMT2, LAPTM5, UGT2B7, XPNPEP1, GOLGA6A, TNFSF13, BLK, WNT5A, RTP1,
IGF2BP1, PKD1L1, PCDHGA4, PISD, PACS2, BSND, APOC2, HNF1A, MCTS2, NUTM2A, CHRNA10, GOLGA8M, DENND4A, OR51I2, VWF, FAM151A, SLC22A16, CHRM4, RNASE4, GAD1, TMEM212, LRRIQ3, MCRIP2, NIBAN1, CFAP107,
KLRF1, DOK2, RIN1, SKAP1, LY86, ITGA8, H2BK1, SKOR2, ITGBL1, NUP58, GPR62, CMTM3, DERL3, CNR1, PPEF2, SPHK1, INCENP, TTC9B, NKAPL, TSPAN32, SDSL, DSG1, PTS, ADGRE5, IL17B,
CPHXL, LILRB3, FOXE3, GLIPR1L1, OPRL1, CFB, PPTC7, CALHM5, PHC3, UNC93A, ALOX15, SDF4, TMPRSS4, ZRSR2, CD80, HLA-DQA1, C2orf78, LTK, LMAN1L, TARM1, TM4SF20, CLCN3, H4C15, TBX22, TBC1D28,
CFHR1, LAMB3, CMIP, KLK3, RPS17, DNAAF6, PCDHB16, ARHGDIB, CDH19, MARK1, KIF9, CYTL1, C17orf113, VIT, TRIM74, ERVV-2, GBP4, CYYR1, KAZALD1, SCN10A, H4C14, INTS8, CYP1A2, MMAB, ALDH3B1,
LOC107986837, BHMT2, MUSK, EGR2, ZNF675, VAV1, SPDYE17, PRB1, TACC1, CXCR2, RNF183, CCL25, CTRB2, IL10RA, KCNS1, SGTA, UBE2M, PDYN, VCX3A, MEP1B, IFI6, ART1, RGL4, TAS2R4, CTSF,
AKR1D1, OR52A1, FYB1, ZNF496, GPD1, ATP2B3, CARD9, B3GNT3, ZNF367, TMEM231, FSHR, COL15A1, RASAL3, VWC2L, GRAPL, DEFB119, NUP93, ORM2, NIPA2, CLEC18B, PPP2R5E, SCG2, TOR1B, PITX1, FMO1,
ZNF821, PCDHGA2, GOLGA6D, UGT2A1, ABCA9, IL26, VXN, SETSIP, CYP2F1, SLCO2B1, ANKK1, ANKRD61, SCN2B, LRRN4CL, SIRPG, SLC9A8, HGD, NT5C1B
